CPC007 VCAP 6H-ncgc00188535-01-10.0
Homo sapiens, Enrichr library LINCS L1000 Chem Pert

Set type: genes differentially expressed after treatment with a drug or compound
Resource: https://clue.io/

Up-regulated or higher (48):
ANK2, AP2S1, BNIP3, C11orf71, CDHR1, CHD8, COA1, COL4A3, DICER1, EPS8, ERLIN1, GABPB1, HMBS, IER3IP1, IFNGR1, IL11RA, IL12A, IL17RC, IL1R1, ITGB3, JMJD7, KLHL20, LGR4, LOXL3, MARF1,
MELK, MPP3, MYC, NFIB, NOTCH1, NOX1, NPBWR2, NR2F6, NR4A3, PGAM1, PMPCA, PNLIPRP2, PRCP, PRKCI, PTK2B, PTPN21, SKP1, ST3GAL6, TADA3, TM9SF1, USP7, ZNF586, ZWINT

Down-regulated or lower (23):
- ACTB (actin beta)
- ADAM28 (ADAM metallopeptidase domain 28)
- BEX4 (brain expressed X-linked 4)
- BRD4 (bromodomain containing 4)
- CALU (calumenin)
- CD164 (CD164 molecule)
- CENPS (centromere protein S)
- CREBBP (CREB binding lysine acetyltransferase)
- CRYGB (crystallin gamma B)
- CRYGC (crystallin gamma C)
- CRYZ (crystallin zeta)
- DDX47 (DEAD-box helicase 47)
- DLGAP1 (DLG associated protein 1)
- ERG28 (ergosterol biosynthesis 28 homolog)
- FN1 (fibronectin 1)
- FOXG1 (forkhead box G1)
- GPR161 (G protein-coupled receptor 161)
- HADHB (hydroxyacyl-CoA dehydrogenase trifunctional multienzyme complex subunit beta)
- ITCH (itchy E3 ubiquitin protein ligase)
- NALF2 (NALCN channel auxiliary factor 2)
- PAK4 (p21 (RAC1) activated kinase 4)
- TP53BP1 (tumor protein p53 binding protein 1)
- USP14 (ubiquitin specific peptidase 14)
